Organism: Homo sapiens
Source: Harmonizome dataset LINCS L1000 CMAP CRISPR Knockout Consensus Signatures
Set type: gene perturbation
Association: gene-gene associations by differential expression of gene A following perturbation of gene B
Measurement: gene expression by L1000 assay

Increased expression (250):
SSBP2, SCGB2A2, ASS1, SCGB1D2, MAP7, AMIGO2, HSPA1A, TSPAN8, ISG15, IFI27, EGR2, RBM34, OAS1, H2AC6, SERPINB5, AMH, KRT17, HMOX1, GNAS, SLC20A1, RET, CXCL14, ADO, DNAJA3, COL5A2,
SNX7, DNAJB2, DNAJC12, IFIT1, MX1, TENT5A, GOLM1, GCH1, GBP2, CEBPA, IFI44L, CHAC1, CST1, AQP3, LGALS3BP, ASNS, SOWAHC, CD55, CLTB, SLC1A1, LAMB3, SCGB2A1, PLAAT3, SEMA3C, TUFT1,
MXRA5, STX1A, CDKN1A, POSTN, DSP, TRIM36, SP110, AHNAK2, TUBA4A, JADE2, COL11A1, GRIA2, AUTS2, EGR1, LUM, GAS1, IRF7, HSPA6, SIDT2, IFI6, RGS16, ABHD6, BHLHE41, XBP1, HK2,
PRSS3, ENPP1, GADD45A, LRRC15, H2BC5, CEBPB, TDP2, TWIST1, MFAP5, FMOD, CEACAM6, SLC67A1, EGR3, CTSV, CCT5, IER5, IRS2, HSPA5, TAGLN, ADAR, ADGRG2, IFIT3, COL10A1, HOPX, REEP1,
ECM1, WARS1, PTK2, MAN2A1, DUSP5, SERPINA1, HEPH, RABEP2, TENM3, RIGI, CEACAM5, OASL, ASPN, NFATC3, PARP12, TM4SF1, LAMP1, TUBB2B, CHGB, OAS2, ANOS1, ARHGEF18, KLF4, FN1, OAS3,
SMPD1, ATF3, EGFL6, RUSC1, SLC30A1, TIMM17B, PODXL, INHBB, COG7, BST2, MVP, TNIP1, PTGER4, JMJD6, ZFP36, TPBG, CYP26B1, MX2, LAMA3, TIPARP, IGF2R, HBP1, KRT18, NVL, IRF9,
SLC7A5, COL7A1, SRSF5, DDIT3, SLCO4A1, SLC36A1, CD320, PLSCR3, DDX10, COMP, OXTR, KRT7, CX3CR1, KRT8, MFAP2, C1orf56, PHLDA2, SCUBE2, OLFML3, TAP1, ABCC3, MCL1, BMP2, EPB41L3, KIF13B,
TTC39A, STK26, HPGD, CXCR4, EEIG1, STC2, HSD17B2, SPINK1, SEZ6L2, PLCE1, NRBF2, SCG5, TFF3, COL16A1, FUT8, GRP, MTMR11, TSPAN13, FKBP11, AMDHD2, PRKD2, RGS13, PDLIM1, FAM50A, SARS1,
DOCK9, BTG2, PAPSS2, EXOC3, DUSP7, HMGCS2, NRCAM, FABP5, YY1AP1, ABCG1, CD14, HSP90AB1, NKX2-2, RELB, RABAC1, H2BC12, ACAA2, KLF6, CDA, LY6E, GAREM1, DKK2, IST1, PFKP, IER2,
SEMA4D, BAG3, DUSP11, MXI1, FLNB, MPHOSPH8, LRRC1, PPFIBP2, MEIS1, GTPBP2, IRAK1, ZDHHC11, S100A10, P2RX4, NPIPB3, ITPR3, PTPN13, FBP1, VGLL4, HGF, JAKMIP2, SQSTM1, CARHSP1, SCPEP1, GATA6

Decreased expression (250):
LCN2, ALDH1A1, OLFM4, PCP4, ARPP19, ACAT2, DCXR, S100A8, CSGALNACT1, PIR, IDH2, NIPSNAP2, UGCG, LEPR, RARRES1, PRKAR2B, DHRS3, WFDC2, IGFBP2, MMP12, HP, FAM171A1, HSPB1, ZBTB18, CSTA,
GPX3, CCL20, PLK1, CCNA2, LAPTM4B, LXN, BMP4, NUSAP1, DCK, KRT13, COPS7A, FADS1, TMEM14B, NME4, BANF1, RPA3, MAD2L1, CALB1, ALDH1A2, APOC2, RNF167, MLF1, SRGN, DEFB1, LTF,
XPO7, PPP3CB, GUCY1B1, UCHL1, REG3A, DNM1L, CCNB2, PIPOX, TSPYL5, GNG7, RPS4Y1, SELL, MRPL12, S100A9, ITGB3, SDHAF3, LSM2, MAL, TAF15, GATM, NPY, APOC1, EIF1AY, DDHD2, SEC23A,
C1orf54, ALDH2, ADAM19, CETN2, TFPI, NHS, GPRC5B, OAT, CLDND1, FKBP1B, GNG10, GLUL, FXYD2, MYO5C, CDC42, RCN2, NR2F2, FASN, LST1, PLN, GGH, SACS, PDE4B, SQLE, TSPAN7,
RAB5C, ASRGL1, PLPPR1, DUT, HLA-DOB, AKAP12, B4GALT6, NCOA3, YWHAE, HCLS1, PENK, PPP2R3C, GTPBP8, ADSL, GNPTAB, KRAS, TMEM38B, CD300A, ELOVL5, ADAM9, SINHCAF, LMNB1, AGPAT5, ATF1, IL18RAP,
HLA-DMB, TMEM106B, SLC15A2, SLC27A5, ZBTB16, TARDBP, ITGAE, HHEX, SERPINA3, SCD, RBM3, DHCR24, H2AX, TSNAX, F2R, CTSH, FBXO5, PDLIM4, MYB, SCARA3, MMRN1, MAMLD1, NQO1, CAPZA2, TGM2,
LTBP1, ACSM3, SOX2, NUCKS1, POLE2, ITGA4, APOBEC3G, CFI, VEZF1, CACNA1A, SAA4, RSL24D1, TMT1A, ITGA8, FABP6, NCAPD3, CPOX, NDRG2, SPARC, ZDHHC17, NMU, CYBA, PDP1, MMP8, GMPR,
BTBD1, SERPINA7, FHL1, AKR7A2, CLU, MDK, TBL1XR1, BIRC5, ACSL3, SLC4A1, SNCA, MFHAS1, EREG, APMAP, RAD54B, GPM6A, ALCAM, IL7R, REG1B, LACTB2, UCP2, HBZ, IGFBP1, VDAC3, RPS5,
BCL2A1, PLEKHF2, PDZD8, DLGAP5, GUCY1A1, TMOD1, CSF2RB, TSPAN6, PBK, THAP12, ASH2L, RAPSN, FAM149A, OIP5, EHHADH, H2AC25, KIF11, MYBL1, FAM107A, RDH11, GNG11, DEFA6, IL7, SERPINB9, REG1A,
FLI1, EPAS1, CD38, CD200, SCN3A, RGS10, SDC2, MDFIC, RELN, DPEP1, CDC27, PRMT1, MAN1A1, ADD3, STK32B, LPAR6, CNN3, TMEM158, AMD1, B4GALT5, E2F2, DAZAP2, PLCB1, HSD11B1, RNASE6

Gene list: CHMP1A
charged multivesicular body protein 1A. This gene encodes a member of the CHMP/Chmp family of proteins which are involved in multivesicular body sorting of proteins to the interiors of lysosomes. The initial prediction of the protein sequence encoded by this gene suggested that the encoded protein was a metallopeptidase. The nomenclature has been updated recently to reflect the correct biological function of this encoded protein. Several transcripts encoding different isoforms have been found for this gene. [provided by RefSeq, Dec 2012] (NCBI Entrez Gene Database, 5119)
Link: https://ncbi.nlm.nih.gov/gene/5119
